Gene set: LTA4H
Species: Homo sapiens
Database: Harmonizome dataset LINCS L1000 CMAP CRISPR Knockout Consensus Signatures
Description: leukotriene A4 hydrolase.  (NCBI Entrez Gene Database, 4048)
Link: https://ncbi.nlm.nih.gov/gene/4048
Set type: gene perturbation
Association: gene-gene associations by differential expression of gene A following perturbation of gene B
Measurement: gene expression by L1000 assay

Increased expression (249):
VCAM1 TACSTD2 S100A9 TNNT1 PEG3 COMP FST CXCR4 EREG COG2 SFN HTRA1 ITGAE DHCR7 NR2F1 CPA3 AKR7A3 CXCL12 DEFA4 MS4A1 S100A8 PDGFRA TARP TMT1A PRG2
DDAH1 SERPINE2 MPO BBOX1 CCNB2 PAK1IP1 NUSAP1 SCGB1D2 LGR4 THAP12 ADAM9 AKR7A2 TMEM126B NINJ2 CDH11 FGFR3 MAD2L1 HOMER3 KAZN CPVL LBR CRISP3 TIMM22 ANK2 S100P
ANXA6 CR2 RPA3 COPS4 ANKRD27 EPCAM LCN2 LOXL1 CGA GLB1L2 GLO1 SLC37A4 SORL1 SPARCL1 ALDH3A2 DHFR CLC TPSAB1 BPI RLIG1 DNASE1L3 COMMD8 HMGCR CD320 BANK1
PCP4 C7 SLC2A4RG MGP GUCY2C C4BPA CLU PURA PRR7 ISYNA1 S100A7 SMARCD3 CCNE2 MMP9 CD48 EPHA4 DBF4 P2RX5 CDKN1B CEBPA ELN ENC1 ACAT2 SCGB2A1 PDLIM3
LGR5 TSPAN12 IMPA2 ARG1 OPN3 LRRC15 HS2ST1 FAM162A S100A2 GHR DLGAP5 MCM6 EPHX1 DHDDS RAD23B GINS1 IL7R CNR1 GALNT11 SUB1 SIX2 COLEC11 COG7 HOPX CLDN4
GSTM3 HADHA CEACAM8 SMYD3 KRT23 HDAC2 TMEM106C CTNND1 ASRGL1 IGFBP5 TDP2 NXT1 IGFBP4 SOCS2 RASGRP2 PTK7 BCL11A LYN SC5D HDC ASPN NYNRIN LTF AIMP1 MRPL48
CCL21 CLIC3 RPA2 FAM3C MPC2 ADK CXCL9 FOXC1 PRKAR2B GZMK PARM1 DNAAF5 ALDH4A1 KLHL23 WWTR1 MRS2 CD69 RNASE2 BNIP3 IGLL1 HMGN4 RBM8A CHIC2 SUCLG1 SIVA1
CCL19 CD58 RAPSN SDHAF3 UBR7 TMED7 TKTL1 VAV3 NOTCH3 CD19 CDK1 GBA3 NPC2 TIPRL FBXO3 RP2 MAP7 MSMO1 TIMP3 BIRC5 ASCL1 AAMDC ANKRD49 COX16 VDAC3
SETD6 NBPF10 COMMD10 MIOS HERPUD1 ME1 ITGBL1 ACAD8 HMGN2 SLC26A2 TENM4 PAXIP1 NXN CCDC85B FASN FERMT2 GINS2 COL4A3 CD22 CENPU ZBTB18 NCAPD3 GNPAT HAL GNAO1
CST7 IPO13 RAD51AP1 RXRA TIMM9 TNFRSF25 NR2F2 TRMT5 KIF20A CCNE1 CTSG PTTG1 EEF1E1 EIF4G1 CDC7 MGAM DDHD2 ALG8 TARDBP GGH YKT6 CALD1 SLC3A1 MPZL2

Decreased expression (250):
HSPA1A, MX1, RGCC, EGR1, TGFBI, CXCL2, CDKN1A, CEBPB, TNFRSF10B, CXCL8, BAG3, IRS2, SIK1, EGR2, ITGA6, IFI6, POLDIP2, SERPINA1, CHAC1, HSPA6, PTPRE, ALDH1A1, RAPGEF2, TUBB2B, OAS3,
EIF2S3, ANO1, NID1, APOLD1, TENT5A, CXCL5, MBNL2, SPRED2, FABP4, XPO7, SERPINA3, HSPB1, OAS2, CA2, BMP2, ID2, TNS3, CXCL1, SYNM, NR4A2, ISG15, EGR3, MYOF, ARHGEF3, PLK2,
RFC5, RELB, CD93, IL6, UBE3B, PLP1, MIA, WSB2, TXLNA, LGALS3BP, DNAJB2, LAMP3, XIC, MT1X, OXA1L, ADAM10, DDX3X, NCOR2, IGFBP6, NR4A1, TIPARP, SERPINB9, TFF1, PPP1R15A, ODAM,
FN1, CH25H, EMP1, MMP3, EPB41L3, IL6ST, ISG20, EGFL6, DCHS1, PFKP, ID3, SOX10, PFKFB3, TWIST1, GSTP1, ZC3HAV1, CCN2, JMJD6, GSN, GRN, ZMAT3, KLK11, TFPI2, WDR45, CD14,
IRF9, PSMB8, MX2, PHLDA1, DDIT4, SMAD2, ACKR3, TCIM, CCND1, ETS2, WARS1, SIRPA, BTG2, INPP4B, IFIT1, HNRNPA1, MTUS1, MMP1, TGM2, HSPH1, CYP4B1, IRS1, CRYAB, SYT1, STX16,
SH3BP4, IFIT3, PCDH9, GAB2, KLF9, CSF1R, BHLHE40, GNAS, CHMP4A, ADM, PCBD1, IER5, ELF1, HMOX1, HSPA2, INSR, JUNB, COL4A2, PLXND1, PRSS23, ENTPD4, ENO2, TAC1, NRIP1, PRDX1,
AGPS, TM9SF3, SLC2A10, COL15A1, ADGRE5, BIK, TAP1, SASH1, HSPB8, CD55, PFDN2, ZCCHC2, SQSTM1, KCNJ2, NARS1, QPCT, RBKS, RREB1, SLC7A11, NPC1, GPRC5B, ASS1, GPRC5A, TBC1D8, FGF13,
TPM2, ID1, CTSL, SH3BGRL3, VWF, FOSL2, ITPKB, SLC2A1, CLEC2B, TBX3, OLFML2A, MYRF, SAT1, GLA, NBEA, CHST11, ASNS, INHBE, ATF4, LMCD1, ATF3, TNFRSF21, MCL1, MT1M, STC1,
ATP6V0E2, LRRFIP1, SERTAD2, SNAP25, PLEKHB1, PDK4, FOSB, CHPT1, NFKBIA, PFKL, TIMP2, GNPTAB, ZFAND5, KRT14, GADD45A, PIP, DYNC1LI2, PRKCA, PMAIP1, BCL3, ITGA3, PLK1, PIGP, BEX1, IL1RN,
PCBP2, BTG3, CELF2, STOM, SECISBP2L, ECM1, ELMO1, MAFB, AKAP12, NT5E, COL9A3, FA2H, ATP6AP2, ACTG2, STAP2, HOXB7, LSM8, PMP22, SIGMAR1, AOPEP, IL32, GOLGB1, TRIM58, SYBU, BCAP31
